B-Cell Temporal Cd40L Stimulation GSE132835 1
Homo sapiens, Enrichr library RNAseq Automatic GEO Signatures Human

Study: GSE132835
Set type: genes differentially expressed between conditions of a GEO RNA-seq study

Up-regulated or higher (250):
ABCF1, ADAM8, ADM5, ADNP2, ALG2, ALPK2, AMMECR1L, AP1S3, ARHGDIA, ATF3, ATF4, B3GALT6, B4GALT5, BABAM2, BHLHE40, BIN3, BNIP1, BUD31, BZW1, C3orf62, CA2, CASZ1, CCDC47, CCND1, CD40,
CDC42EP3, CDC5L, CDK5R1, CDK7, CEBPG, CEBPZ, CHMP2A, CKS2, CMTM6, CNTF, COMMD5, CWC22, CYCS, CYLD, CYP21A2, DCAF13, DDIT4, DDX21, DDX27, DDX47, DHRS7B, DNAJA1, DNAJB11, DNAJB12, DUSP5,
EFHD2, EHD1, EI24, EIF4A3, EIF4G2, EPOP, ESAM, ESPL1, ETF1, FAM187A, FBRS, FKBP2, G0S2, G3BP2, GADD45G, GALNT6, GDAP1, GINS4, GMEB1, GMPPB, GNAI3, GPR75-ASB3, GPX4, GTF2H1, HCN4,
HLA-DQA2, HLA-DRA, HLA-DRB3, HNRNPH2, HPS5, HSP90B1, ICAM1, ICAM5, IER3, IER5, IFI30, IFIH1, IL21R, IL6, INTS6, IPPK, IRF2BP2, IRF4, ISG20L2, IZUMO4, JADE2, KLHL18, KPNA4, LAMA3, LAMTOR3,
LANCL2, LARP7, LOC102724594, LONRF1, LRRC59, LRRC8B, LTA, MAP3K8, MAPRE1, MARCKS, MED6, MFSD2A, MIR9-1HG, MKNK2, MORF4L1, MRPL27, MRPL39, MRPL54, MTF1, MTMR14, MYO1C, NABP1, NCR3LG1, NEIL2, NFKB2,
NFKBIA, NFKBIE, NFKBIZ, NIPA2, NOCT, NRAS, NRBF2, NUP58, NXT1, OPA3, ORAI1, OSBP, PATL1, PDGFA, PDXK, PEA15, PER2, PHF19, PIM1, PLAU, PLEK, PLPP3, PMAIP1, POLR1E, POLR1F,
POLR2D, PPIF, PPP2CA, PPP2R2A, PPP2R3C, PPRC1, PRKCD, PRPF38A, PTGER4, PTP4A3, PTPN7, RAET1K, RARA, RASL11A, RBM12, RELB, RELT, RFX5, RHOF, RHOG, RIOK1, RMP64, RNF182, RNF208, S1PR2,
SACK1G, SAMD14, SAR1A, SASH3, SC5D, SDC4, SEC23B, SEC24A, SEMA7A, SF1, SFPQ, SFT2D1, SH2B3, SH3BP2, SIAH2, SIN3A, SLAMF7, SLC25A32, SLC25A44, SLC39A1, SLC9A8, SMNDC1, SNN, SNX11, SP2,
SPPL2A, SREBF1, SRP54, SRPRA, SRSF3, STX12, TAF5L, TAF9, TAP1, TEX10, TFRC, TIGAR, TIGIT, TIPRL, TLCD1, TMEM120B, TMEM64, TNFAIP3, TNFRSF18, TNIP2, TOB2, TP53BP2, TRA2B, TRAF1, TRAF4,
TRAPPC5, TSC22D2, TTPAL, TUBB4B, TXLNA, TXLNG, U2AF1, UBAP1, UBC, UBE2A, UBE2D3, USP16, UTP11, VASP, VSIG2, WNT10A, YME1L1, YRDC, ZBTB5, ZC3H15, ZDHHC5, ZFP36L1, ZFP91, ZNF706, ZNRD2

Down-regulated or lower (250):
THEMIS2, HOXB2, PIP4K2B, ACBD3, GLRX, SLC30A4, IFT70B, ZNF441, TCEAL8, DPYSL2, LBH, SESN1, CIPC, FRAT1, PAFAH2, PEX6, MAGEE1, TMEM80, ZNF30, RNF19A, RGS14, H2AC6, ZNF844, OPN3, METTL3,
SPIN2A, PLEKHA8P1, GBP3, C11orf68, RETREG3, UNG, TNFSF10, PDE4DIP, BICD2, PDP1, ZNF599, TCEANC, ID3, ZCCHC18, SPIN4, ZNF823, TMEM79, IKZF2, RAP2B, TTC9, INO80E, ZNF133, FRAT2, HMGCL, B4GAT1,
CLDN23, LAX1, STARD5, AC213203.1, HS3ST1, ZNF34, ZCCHC2, TRIB2, S1PR4, DCK, QRSL1, SCRN2, ACAD8, LDAF1, PHF21A, ANGEL1, STAG3L3, ZNF101, TRIM5, DHX58, RHNO1, RP1-283E3.4, IL12A, DTX4, ELF2,
RTP4, WFS1, NUDT18, CHRNB1, HDDC3, NUAK2, IFIT3, SLC25A28, IL16, ZFP36L2, AMIGO1, KLF3, NUDT16L2P, STMN3, MKRN1, CAPN12, RELL2, ZNF688, TMEM42, MAP3K1, RP11-248C1.3, RAB3A, ZNF627, INKA1, NAGLU,
TIGD3, CTDSP2, ZMYM3, CITED2, PLAG1, FUT7, S1PR1, NKX6-3, FGL2, VAMP1, MBD4, SH2B1, TRIM8, C16orf54, PRUNE1, RECQL5, TNFRSF17, DPAGT1, TGIF1, PPM1M, PLA2G15, HCG27, KLF2, RAB5B, ZNF550,
AC024560.3, TSC22D3, BRICD5, ZNF92, TMEM129, TENT5C, CCM2, DGCR2, HHEX, CREBZF, CDHR3, ZNF559, FAM193B, PGBD2, TNFSF8, PTPN18, TBX21, C2orf68, TCEANC2, SLA, CTD-3105H18.14, DEMA1, ARL10, TSSK6, BHLHE41,
TIPE2, PRICKLE1, FAM43A, MRI1, BCL2L2, PPOX, LARGE2, DACT1, ZNF540, OTUD1, ING1, NCAPD2, LILRB1, C1orf35, CBX4, CHMP7, SNX9, CBX8, RPS4XP16, SNX18, ARL6IP5, KLF7, ORAI3, FRG1HP, MAMSTR,
COQ6, DBP, AC068279.3, ING4, RASSF7, KLF9, CBX3P2, ZNF181, DUSP18, ZNF766, TP53INP1, SERPINH1, PDK4, SPINT1, ATP13A2, BMP3, CBLN3, OARD1, CDAN1, RBM43, TENT5A, GPR18, ANXA2R, ACP6, ZNF792,
ADRB2, CPEB2, BRD3OS, SLC25A53, ZBTB14, SLC35E2A, YPEL2, ZNF517, ZDHHC24, AKAP17A, DCLRE1C, TMEM169, ZKSCAN3, TREML2, IFIT2, TRIB1, ZNF692, HEATR6, RP11-834C11.7, ZNF223, TRIM47, FAM78A, NPRL2, TEX35, TRIM65,
OSBPL7, PXMP4, SLAMF6, ACVR2B, PPM1J, C15orf62, TMOD2, USP21, EVI2B, ARHGEF3, TIGD5, ZSCAN26, P3H1, DAGLB, SHFL, SALL2, ENAM, ASF1A, MRPL55, BATF2, CCN2, AMPD2, RNASEL, ZNF248, KIAA0040
